Organism: Homo sapiens
Source: Harmonizome dataset LINCS L1000 CMAP CRISPR Knockout Consensus Signatures
Set type: gene perturbation
Association: gene-gene associations by differential expression of gene A following perturbation of gene B
Measurement: gene expression by L1000 assay

Increased expression (250):
HERPUD1, XPO7, HOPX, AMIGO2, IL32, DSP, KRT18, LUM, MAP7, ISLR, LSM5, COL6A2, PERP, TPD52, MMP2, PIK3C2B, S100A10, RIN2, CPM, ACTB, EDN3, COL3A1, COL4A2, PLEK2, FCGBP,
COL4A5, TXNIP, P2RY14, SPRED2, SLC38A1, RNPS1, SFTPB, COL1A1, LGALS1, EEF1A2, MAN2A1, IL18, RFTN1, NOTCH2NLA, TACC1, SPINK1, SPARCL1, TIMP1, ADGRF5, ADAT1, COL15A1, GCG, PDGFD, C3, XIC,
C4BPA, RXYLT1, PEG3, UBB, CGA, UPP1, ST3GAL1, RABEP2, SPIB, RBPMS, MOCOS, LPCAT1, PALLD, MTUS1, TNS3, SMPDL3A, TAGLN2, MBOAT7, CD99, VAMP8, KCTD12, SLC20A1, TNFRSF10B, HNMT, PPARG,
ABCG2, NBPF10, IFI27, TPBG, HSPA1A, LGALS4, MGLL, MYH11, FILIP1L, BSG, AKR1B10, KIF3B, MKNK1, GDE1, ASPN, STAT3, STK17A, PLSCR3, GNLY, IGF1, TAX1BP3, OGFOD3, ABHD3, KRT8, CTSC,
CD55, MFAP2, TACSTD2, ABCG1, DENND4C, HPGD, PDE2A, SLC39A6, STK10, COL4A6, STIP1, CCNB1, ANO1, AIM2, COPA, A2M, C1QA, CTTN, ITGAV, TBX3, DIO2, CLN5, GAB2, FOXF1, WASHC4,
MYO1D, PLAAT3, PLK1, ISG20, NT5E, APLP2, TCIM, MMP1, SCAF11, TTC39A, GREB1, GRB14, MCL1, TNFRSF21, MMP11, HECA, LYRM2, SOWAHC, TFF1, CD163, CA4, SLC25A6, ACD, MLXIP, SHTN1,
TFPI, COL6A1, NELL1, CEACAM7, MYOF, LAMB1, EVA1B, DUSP6, SERPING1, EZR, TLR4, MPZL2, OSR2, TAGLN, UXT, PPFIA1, TFAP2C, RBM26, KLF4, KRT14, C4BPB, WDR13, ESR1, TRAPPC3, OASL,
HYOU1, IRF8, PLPP2, RNASET2, VPS72, UCP2, UGT8, PODXL, MPDU1, HSPB1, ELF4, CCL19, MVP, ZFYVE21, SFTPA2, RPS6KA2, HLA-B, HOXB6, DLG5, APOD, NES, TMEM45A, TIMM17B, AQP8, CYP27B1,
JCHAIN, TMEM204, LINC00623, NAT1, GZMA, LITAF, UBE2S, CRYBG1, SLC35A3, HSPA5, RNASE1, PSMC3, CALHM2, GUSBP3, SCUBE2, RAB5C, SHB, PHLDA2, CHMP7, REL, CDIPT, MGP, MRPS30, N4BP1, LAMA2,
PSMD11, LYPD3, SFN, ACTN4, TNIP1, IGF2R, TM9SF3, OLFML1, C1QB, MS4A4A, SPRR2B, PRF1, TMCC2, LASP1, ADAM28, ABCA8, ISG15, POU2AF1, GRAMD2B, PIGG, CCL5, SLC75A1, ARHGEF40, FABP1, CDC34

Decreased expression (250):
LTF, CHI3L1, AKAP12, LCN2, CRYAB, NTS, PF4, BAMBI, SSBP2, PPBP, S100A9, LOX, PAN2, HBD, FCN1, SRC, MAL, CDH6, S100A12, NRN1, PITX3, IFITM1, SELL, GBE1, CXCL3,
BPI, PRUNE2, FAM171A1, AKAP8, CEACAM8, SIRT3, S100A8, SERPINB9, GAPDH, NPY, GAS1, SLC7A1, HAS2, RGS4, SOX9, SNAP25, DEFA4, CRYM, CNN3, ID4, G0S2, RCAN1, BMP4, CTSG, MLF1,
IGLL1, PCP4, CAMP, FADS1, PNMA2, SERPINB2, CAPN3, FHL1, ALDH3A1, PFKM, DNAJA3, AK4, BCL11B, BEX4, SNCA, NR1D2, ACTN1, ENO2, PPP1R1A, PRKCB, CSGALNACT1, USP25, NME4, GLOD4, GATM,
PLBD1, RPS4Y1, MUC5AC, IFITM2, PRKAR2B, ARMCX1, PDIA5, GBP1, IFRD2, MNAT1, CRISP3, DOK5, PHACTR1, MAGED1, ANXA1, BBOX1, PRG2, MSRB2, CSF2RB, POLR2D, DNTT, DIPK1A, AP1S2, PSTPIP2, OLFM1,
DPEP1, NAP1L3, ENC1, PTGS2, CYB561, SORBS1, CLC, TNIK, PIK3R1, DDX11, TSPO, PENK, GMPR, FLRT3, HMGA1, UCHL1, IDH2, SYT1, NMU, CYP4F3, SLC16A4, RRAGD, ARHGEF6, BTF3P11, MYH10,
SLC1A1, KDM5D, F3, TCEAL9, XYLT1, ITGA2B, CDC42EP3, TARBP1, RARRES1, BCL2A1, H1-0, SLC7A8, RASGRP1, ETV5, ALDH3B1, EHD3, PEPD, ZNF106, TMEM47, CPVL, ZNF423, MEN1, FERMT2, B3GNT2, FHIT,
PTN, SERPINI1, PLCB1, NUSAP1, HACD1, ANK2, UQCRFS1, PDP1, SALL2, MYCN, SV2A, DAPK1, SCO2, TNC, POLE2, STK38L, TALDO1, LGR5, CARMIL1, STEAP1, BEX1, CDH2, ANGPT1, SNHG32, BST1,
TRIB2, CD69, MNDA, NEBL, GLUL, RDH11, TCEAL4, CALB1, MACIR, TFDP2, GALNT14, TEX10, CD200, ICAM2, SLC4A4, GGH, CHAC1, ADD3, RIPK4, TARDBP, PDE4DIP, PCYOX1L, MMP8, GPX7, CDKN3,
PCOLCE2, SORT1, ZBTB18, LY75, PDE4B, TSPOAP1, P4HA1, ARHGAP15, IFITM3, GHR, GPC4, BHLHE41, IFI44L, PRTN3, FGGY, ATXN10, LOC730101, LTBP1, AGPAT1, CHIT1, ATP2B2, KIF15, PKIA, GLDC, HOXC6,
SACS, GCA, DCT, CDHR1, KAZN, AZU1, FABP5, MMP12, ALDH2, LYST, ERAP2, AP3M2, PPIF, ENTPD6, PLPPR4, LRRC8D, FOXJ1, DCLK1, NME5, EXTL2, NOTCH1, GUCY1B1, CXCL12, CYFIP2, ANO10

Set: IFNA17
interferon, alpha 17.  (NCBI Entrez Gene Database, 3451)
Link: https://ncbi.nlm.nih.gov/gene/3451
